# Tazarotene_HepG2/C3A

Organism: Homo sapiens
Source: Harmonizome dataset Tahoe Therapeutics Tahoe 100M Perturbation Atlas
Set type: drug perturbation
Association: gene-drug perturbation associations by differential expression of gene following drug perturbation
Measurement: gene expression by RNA-seq

Tazarotene perturbation in HepG2/C3A cell line (Tahoe Therapeutics)

Increased expression (100):
IGF2, C3, ITGA2, AKAP12, ELL2, ERRFI1, NRIP1, ARHGAP9, GPAM, HIF1A, RALGAPA2, VPS54, FN1, SLC38A2, DLC1, SERPINE1, ITGAV, UACA, SVIL, MDM2, AFDN, OSMR, SPTBN1, DSPP, RNF19A,
PAWR, VCL, ARHGEF18, PRAG1, CRLS1, ITCH, PTPN12, HLF, PLEKHA1, PLAC8, MAPK14, VMP1, RRAS2, PDGFB, B4GALT5, HS2ST1, SMAD3, FOXO1, RELL1, EPS8, SH3RF1, MRTFA, ABCA1, ITGB5, JAG1,
FERMT1, ABCA5, TMEM51, MALT1, RBM25, ARHGAP5, MTUS1, TRAM1, SEC31A, JMJD1C, RTN4, FAT1, ENKUR, EEPD1, GPC6, CYP24A1, PTP4A1, PTTG1IP, ZMYND8, NR3C1, LPIN2, SRPK1, PTBP3, OPTN, AP1G1,
AGFG1, KANK1, RANBP9, LRRTM4, BCL2L1, RNF38, KDM7A, TBC1D8, SMURF1, PHYHIPL, NEK7, ANKRD10, LUZP1, SORL1, ABTB3, FNBP1L, IL1RAP, CCNY, PALS1, OSBPL9, RPRD2, NMT2, ATP1A4, LAMA4, FNDC3B

Decreased expression (100):
MT2A, SERPINA1, TIMP1, IGFBP1, SERPINA3, HSP90B1, FTL, DDIT4, TPT1, RPS3, HSPA5, GPC3, GAPDH, FBF1, AHSG, RPL11, APOA1, INTS6, RPL23, RPL37A, GNAS, RPL35A, RPS6, EHBP1, RPS8,
HNRNPA2B1, RPS19, RPL12, RPS24, NAP1L1, ANKRD1, SCD, APOE, HSP90AA1, HSP90AB1, MARCKS, RRBP1, GMDS, TF, ACSL4, CALR, PDLIM5, RPL34, RACK1, RPL19, EXT1, ZBTB20, SQSTM1, PTMA, RPL31,
TNFSF14, RERE, APOA2, ARIH1, RPLP1, P4HB, H1-0, RYBP, RPS29, RPS14, AGAP1, ARHGAP26, RPL5, ROBO1, PTPRK, STAT1, KLF6, LRMDA, CP, HNRNPH1, NEDD9, RPL26, ARL6IP1, RPLP2, DENND1A,
DST, RPL27A, KRT18, RNF213, NABP1, DTNA, RPS12, RPLP0, RPL36, KMT2E, PUM2, RPL18, TRIM26, B2M, CAMTA1, WSB1, TMSB10, USP34, RPL32, TFPI, BRD2, NUCKS1, HNRNPU, RPS25, RPL13A
